# androsterone-5696

Organism: Homo sapiens
Source: Harmonizome dataset CMAP Signatures of Differentially Expressed Genes for Small Molecules
Set type: small molecule perturbation
Association: gene-small molecule associations by differential expression of gene following small molecule perturbation
Measurement: gene expression by microarray

Increased expression (100):
- EFR3B (EFR3 homolog B)
- PXN (paxillin)
- CYP4F12 (cytochrome P450 family 4 subfamily F member 12)
- P2RY1 (purinergic receptor P2Y1)
- SPARCL1 (SPARC like 1)
- RASSF2 (Ras association domain family member 2)
- ATF5 (activating transcription factor 5)
- GPR21 (G protein-coupled receptor 21)
- BTNL3 (butyrophilin like 3)
- RUNX2 (RUNX family transcription factor 2)
- KANSL1L (KAT8 regulatory NSL complex subunit 1 like)
- BARX1 (BARX homeobox 1)
- OR2F1 (olfactory receptor family 2 subfamily F member 1)
- UBXN1 (UBX domain protein 1)
- PDE4D (phosphodiesterase 4D)
- LYL1 (LYL1 basic helix-loop-helix family member)
- ATN1 (atrophin 1)
- SLC7A8 (solute carrier family 7 member 8)
- MYBPC3 (myosin binding protein C3)
- SPOCK3 (SPARC (osteonectin), cwcv and kazal like domains proteoglycan 3)
- TMT1A (thiol methyltransferase 1A)
- ADGRL3 (adhesion G protein-coupled receptor L3)
- TRIB2 (tribbles pseudokinase 2)
- CRP (C-reactive protein)
- CLTC (clathrin heavy chain)
- APOE (apolipoprotein E)
- TEX15 (testis expressed 15, meiosis and synapsis associated)
- CST1 (cystatin SN)
- FGD1 (FYVE, RhoGEF and PH domain containing 1)
- TONSL (tonsoku like, DNA repair protein)
- CTSS (cathepsin S)
- ELSPBP1 (epididymal sperm binding protein 1)
- B3GALT4 (beta-1,3-galactosyltransferase 4)
- LINC01587 (long independently transcribed non-coding RNA 1587)
- SORCS3 (sortilin related VPS10 domain containing receptor 3)
- CDKL1 (cyclin dependent kinase like 1)
- GADD45G (growth arrest and DNA damage inducible gamma)
- BDNF (brain derived neurotrophic factor)
- MYCL (MYCL proto-oncogene, bHLH transcription factor)
- GRPR (gastrin releasing peptide receptor)
- TAB1 (TGF-beta activated kinase 1 (MAP3K7) binding protein 1)
- MS4A1 (membrane spanning 4-domains A1)
- ATP1A2 (ATPase Na+/K+ transporting subunit alpha 2)
- KLRB1 (killer cell lectin like receptor B1)
- LILRB3 (leukocyte immunoglobulin like receptor B3)
- FGF16 (fibroblast growth factor 16)
- CYP4F11 (cytochrome P450 family 4 subfamily F member 11)
- BICC1 (BicC family RNA binding protein 1)
- GPRC5D (G protein-coupled receptor class C group 5 member D)
- EVI2B (ecotropic viral integration site 2B)
- PLA2G5 (phospholipase A2 group V)
- CACNG1 (calcium voltage-gated channel auxiliary subunit gamma 1)
- PSG5 (pregnancy specific beta-1-glycoprotein 5)
- ADGRF5 (adhesion G protein-coupled receptor F5)
- GALR3 (galanin receptor 3)
- GAP43 (growth associated protein 43)
- NDUFA2 (NADH:ubiquinone oxidoreductase subunit A2)
- MTMR8 (myotubularin related protein 8)
- GSTM5 (glutathione S-transferase mu 5)
- KLK13 (kallikrein related peptidase 13)
- DUSP6 (dual specificity phosphatase 6)
- PAICS (phosphoribosylaminoimidazole carboxylase and phosphoribosylaminoimidazolesuccinocarboxamide synthase)
- PFKFB2 (6-phosphofructo-2-kinase/fructose-2,6-biphosphatase 2)
- LEFTY2 (left-right determination factor 2)
- PTX3 (pentraxin 3)
- UBE3A (ubiquitin protein ligase E3A)
- NFKBIB (NFKB inhibitor beta)
- EGFR (epidermal growth factor receptor)
- NR4A2 (nuclear receptor subfamily 4 group A member 2)
- FUT6 (fucosyltransferase 6)
- MYO9B (myosin IXB)
- AQP3 (aquaporin 3 (Gill blood group))
- ZNF287 (zinc finger protein 287)
- CC2D1A (coiled-coil and C2 domain containing 1A)
- NKX6-1 (NK6 homeobox 1)
- FPR1 (formyl peptide receptor 1)
- TCL6 (T cell leukemia/lymphoma 6)
- PCDHB17P (protocadherin beta 17 pseudogene)
- PTGER3 (prostaglandin E receptor 3)
- TMEM242 (transmembrane protein 242)
- PRDM1 (PR/SET domain 1)
- MCAM (melanoma cell adhesion molecule)
- CXCR4 (C-X-C motif chemokine receptor 4)
- PBXIP1 (PBX homeobox interacting protein 1)
- OR2F2 (olfactory receptor family 2 subfamily F member 2)
- DCT (dopachrome tautomerase)
- ESR1 (estrogen receptor 1)
- CYP2E1 (cytochrome P450 family 2 subfamily E member 1)
- LPAR4 (lysophosphatidic acid receptor 4)
- CATSPERB (catsper channel auxiliary subunit beta)
- COX6A2 (cytochrome c oxidase subunit 6A2)
- UPK3A (uroplakin 3A)
- DCLK2 (doublecortin like kinase 2)
- LRRC75B (leucine rich repeat containing 75B)
- OVOL1 (ovo like transcriptional repressor 1)
- PKD2L2 (polycystin 2 like 2, transient receptor potential cation channel)
- CD1C (CD1c molecule)
- CCDC30 (coiled-coil domain containing 30)
- NR5A1 (nuclear receptor subfamily 5 group A member 1)
- DSCAM (DS cell adhesion molecule)

Decreased expression (100):
ADCY6 ALS2CL AP3M2 APOD ARRB1 ASPHD1 ASPSCR1 ATF7IP2 BCL9 BIK BMP15 CARMIL1 CASP3 CEP85 CFD CGA CIRSR CLGN CRYZL1 CYP1A1 DDIT3 DEAF1 DGAT1 DOCK1 DUSP5
DZANK1 FAABTP FAM186A FARP2 FZD4 GINS4 GIT2 GLI3 GLS2 GNB1L HERC6 HSD17B1 HSD17B11 ITGA3 JUNB KATNIP KDM5C KIAA0894 KLF7 KMT5A LRP6 LSM14B LYPD1 MBOAT2 MBTPS2
MDM4 MICAL1 MTHFSD MTNAP1 MYO1D NEAT1 NKX3-2 NXPE3 OLFML2A OSMR PACS1 PCDHB3 PHACTR4 PHC1 PIM2 PLA2G10 PLEKHB1 PPM1F PRELID3A RAD54L2 RASA2 S100A2 S100A4 SEMA4A SIRT2
SLC25A23 SLC39A7 SLC8B1 SMPD2 SPINK5 SPTLC3 STAG3L1 SUPT3H SUZ12P1 TARS2 TET3 TOLLIP USP36 WDR19 WDR76 WWC2 ZMAT5 ZNF134 ZNF227 ZNF250 ZNF350 ZNF408 ZNF586 ZNF747 ZNF862
